Set: Phenylephrine (hydrochloride)_AsPC-1
Species: Homo sapiens
Database: Harmonizome dataset Tahoe Therapeutics Tahoe 100M Perturbation Atlas
Description: Phenylephrine (hydrochloride) perturbation in AsPC-1 cell line (Tahoe Therapeutics)
Set type: drug perturbation
Association: gene-drug perturbation associations by differential expression of gene following drug perturbation
Measurement: gene expression by RNA-seq

Increased expression (100):
AKAP12, ITGB1, LMTK2, ITPRID2, YWHAZ, SLC20A1, PPP2R2A, EZR, PSD3, RBM39, PTK2, PABPC1, ERRFI1, TRA2A, EPS8, SPAG9, HNRNPU, PTMA, GLS2, EEF1A1, UBR5, EPCAM, NCKAP1, RIOK3, HNRNPA2B1,
CTNNA1, KMT2E, RSL1D1, KIF5B, DDX5, HSP90AB1, RAD21, MYO6, EIF3H, MATR3, VMP1, NCOA3, ACTR3, KDM3A, DSPP, B2M, CORO1C, ARL6IP1, HNRNPH1, SMAD3, RALB, TOP1, FXR1, CANX, AFDN,
NPM1, SQSTM1, CDH17, ANKRD10, PPP1R15A, RAB1A, ARHGAP5, TMEM41B, NAMPT, ZEB1, MKLN1, ABI1, NEK7, ABTB2, ACTG1, PUM2, EIF3A, AP3S1, ARHGAP42, EIF1, PTPRR, ADAM17, DSCAM, VCL, LUC7L2,
REL, EIF4A2, WASF2, SPTBN1, RALGPS2, XPR1, BNIP3L, SF3B1, YME1L1, CUL3, FOXO3, WAC, YWHAQ, CHKA, PAPOLA, LUC7L3, HYCC2, CD164, RANBP2, RPL4, USP12, PSME4, PDLIM5, SERINC1, CCNT2

Decreased expression (100):
NDRG1, TMSB10, GAPDH, ARPC1B, FLNB, POTEF, TXNIP, SACK1A, MUC17, ITGA2, HMGA2, EGFR, UBA6, ERO1A, HSP90B1, S100A10, VIM, GPRC5A, DHRS9, F3, ZFP36L1, HMGA1, LDHA, LAMB3, KLK10,
ESYT2, PITPNC1, ANXA2, SLC35F3, LOC112694756, TMBIM1, GRB10, EGR1, IGFBP3, PHLDA1, S100A11, MT2A, NPSR1, GBE1, SMURF1, VEZT, CLMP, DOCK5, SBF2, SLC2A1, FTL, MAML2, SP100, FAM13A, ZMYND8,
RPL37A, MXD1, UBC, SH3BGRL3, ARPC2, SLC38A2, TGM2, MCL1, THSD4, PDE4D, ANXA1, ARPC1A, TNFRSF6B, RPL35A, CCDC88A, BLZF1, FTH1, DIAPH2, FERMT1, RAB7A, SERPINB1, SPATS2L, RPL12, MAP3K20, P4HA1,
CSTB, ITGB4, FAM107B, RNF213, MARCKS, ZBTB20, S100A6, NFAT5, SEC24A, FKBP5, VDAC1, APBB2, RRBP1, ATP2B4, UBE2H, KLF6, SREK1IP1, FMNL2, SEMA3C, FAM3C, HELZ2, KIRREL1, WSB1, JUP, DUSP6
